Organism: Homo sapiens
Source: Enrichr library LINCS L1000 Chem Pert Consensus Sigs
Set type: genes differentially expressed after treatment with a drug or compound
Resource: https://maayanlab.cloud/sigcom-lincs/#/Download

Up-regulated or higher (246):
A2M, ABCC4, ACAA2, ACAT2, ACOT13, ACP5, ACTC1, ACTN2, ADGRF5, AGR2, AGTR1, AKR1C3, ALDH1A2, ALG8, ANOS1, APOLD1, APPBP2, AQP9, ARG2, ATP2A3, ATP8A1, BCAS3, BCHE, CACNA2D2, CADM1,
CASP1, CASP10, CCDC90B, CCL4, CCNB2, CCND2, CD14, CD86, CDH17, CEACAM5, CEACAM6, CES3, CFB, CHEK2, CHMP4A, CLCA1, CLDN3, COL4A2, COL4A6, CPE, CRYM, CTSS, CXCL14, DCHS1, DEFA5,
DEFA6, DES, DIPK1A, DKK3, DLC1, DMBT1, DMD, DNAJC1, DNAJC15, DPP4, EIF3G, ENTPD1, EPHA3, EPHA4, EPHB2, EVI2A, EXOSC4, F3, FBXL5, FCGR2C, FERMT2, FGF13, FHL1, FILIP1L, FOXF1,
FRZB, GCH1, GDE1, GGH, GGT1, GHR, GJA1, GMPR, GOLPH3L, GOLT1B, GPC4, GPNMB, GPR171, GREM1, GSTZ1, GUCY1B1, HLA-DMB, HLA-DQB1, HOPX, HOXD1, HSD17B6, ICAM2, IFI16, IFI27, IFI35,
IFI6, IFITM1, IFRD2, IL6, ISL1, ISOC1, ITGA7, ITK, ITM2A, JCHAIN, KCNJ2, KCTD12, KLHDC2, KLK2, KLK3, L1TD1, LGALS1, LGALS3, LMO3, LRP4, LRRN3, LXN, MAFB, MAP7, MDK,
MECOM, MERTK, MLLT3, MMP9, MPI, MUC2, MYBPC1, MYH3, NDNF, NDUFB11, NECTIN3, NEU1, NFATC3, NFKBIB, NPY, NPY1R, NUDT11, OAS1, OAS3, OSBPL10, PAAF1, PAGE4, PARM1, PCK2, PCP4,
PCSK1, PCSK1N, PDGFC, PDGFD, PDLIM3, PFKP, PIGP, PIGR, PIM2, PLA2G2A, PLA2G7, PLAT, PLK1, PLN, PLPP1, PLSCR3, PNOC, POSTN, PRF1, PRUNE2, PSMD4, PTPRG, PTPRN2, PTRH2, RAB27A,
RAC2, RAMP1, RBFOX1, RBM34, REG1A, REG1B, REG3A, RGS16, RGS5, RNF43, RNFT1, RPL36, RRP8, RSL1D1, RTN2, SCG5, SDC2, SERPINA1, SGCB, SGCG, SLC12A2, SLC34A2, SLC35F2, SLC39A6, SLC39A8,
SLC44A4, SLN, SMC1A, SMTN, SPARC, SPARCL1, SPINK4, SPP1, SPRY1, SPRY2, STEAP1, STK10, STOM, STUB1, STXBP6, SUV39H1, SV2C, SYNGR3, TAC1, TCIM, TFF1, TFF3, TGFB1, TIMM9, TMBIM4,
TMEM126B, TMEM47, TMT1A, TNFAIP6, TNIK, TNNC2, TNNT1, TOMM20, TP53, TPBG, TSPAN12, TSPAN13, TSPAN8, TXNIP, TYROBP, UXT, VWF, WASHC3, WDR6, YME1L1, ZNF652

Down-regulated or lower (250):
PRKCA, NBPF10, SPRR1A, SERPINE2, INSR, RBP1, STEAP3, LRRC15, HEBP2, ACAA1, DPYSL2, HIRA, APOD, DCT, ARPC1A, HGF, TIMP2, E2F2, CDH1, RIMS3, TM4SF1, ANPEP, PERP, ERLIN1, USP6NL,
ISLR, FERMT1, SPRR2B, TUBB, ZNF148, KLK13, BPGM, KLK8, PLXNA1, DSP, PTP4A2, TSPO, SYBU, SERPINA3, KRT19, EIF5, FBXO21, AZU1, KRT14, CLEC11A, CKAP4, IGFBP4, ANXA10, BRD4, CRP,
S100A8, NUSAP1, OPN3, FAM120A, KLK6, YBX1, EPB41L2, TNFAIP2, TSPOAP1, ATP2B4, FGA, PSCA, HSD17B2, RASSF2, PI3, HS3ST1, FGG, TYMS, SPRR1B, CRNN, DLD, CRELD2, VCAN, SLURP1, EPHX1,
CLU, ADAMTS1, PTGES, COL6A1, TMPRSS3, SLPI, CBX6, LRRFIP1, HOXC6, MAP1A, KRT5, PLAC8, CCN5, TBL1X, ALDH2, NHERF1, CRIP1, EGR1, LMO4, PVALB, CLTB, CSTA, JAG1, SELE, DSTN,
MAGEA4, KIAA0232, MS4A3, PDGFRA, SHOC2, LY6D, SERPINB3, RNASE2, ELANE, SUPV3L1, USP9Y, GOT1, F13A1, CRLF1, EHD3, KDM5D, GC, C7, SRPX, TNFRSF21, STAR, PRAME, SPIB, GAS1, IL1R1,
ALDH1A3, KIAA0930, SPINT2, MOCOS, DDX3Y, NDRG2, CAMK2N1, TCF4, DEGS1, ZNF185, FABP4, SEMA3C, TMEM45A, SERPINB4, HEATR1, C1S, KLK7, SCEL, CBLB, STC2, GABRP, KRT7, FBLN1, PRTN3, CST6,
CHPT1, S100A14, CXCL1, PPL, THBS2, SERPINB2, S100A7, RAB25, MXI1, SLC38A1, SERPINA5, PPP4R1, EFHD1, ARHGAP29, ECHDC3, COLEC11, KAZN, CFD, RAB11FIP1, SPRR3, CXCL12, HAL, CLDN10, MAP4K4, MYB,
PDIA3, KRT13, KRT16, FLG, S100A9, SLC39A14, GULP1, CTSG, TFRC, KRT1, PEBP1, CXCL5, GATA6, RAD23B, IL1RN, MPO, KRT23, CALML3, DYNLT3, CA12, PPP2R5E, ALB, FHOD3, KRT6A, COTL1,
EFEMP1, FAM3C, ABCD3, DEFB1, KLF7, GPM6B, DHRS2, PIK3CB, RPS4Y1, AEBP1, RTN3, GSTP1, EIF1AY, LAD1, ANK2, MAOB, PXDN, GLDC, GAS6, VTCN1, PITX1, PTX3, COL1A1, SH3TC1, SLC5A6,
OAT, KRT6B, GSPT2, SORBS2, TUBB4B, PLOD3, ATP6V0E2, CRCT1, KLK10, GATM, COL6A2, CNOT4, SOX10, AOX1, C1RL, PCNA, PNMA8A, S100A2, AKR1B10, HSPA1A, OLFML3, RHCG, NAV3, CLCA2, MBP

Set: Etretinate
